Organism: Homo sapiens
Source: Harmonizome dataset CMAP Signatures of Differentially Expressed Genes for Small Molecules
Set type: small molecule perturbation
Association: gene-small molecule associations by differential expression of gene following small molecule perturbation
Measurement: gene expression by microarray

Increased expression (99):
ADAM5, AJAP1, AKAP4, APBA1, ARNT, ATP2B2, C1orf105, CACNA1D, CAV2, CCN3, CD34, CD40, CDKN2A, CES3, CLCN7, COA1, COL6A2, COMT, CRELD1, CST1, CYP2A6, CYP2C9, DCAF11, DLC1, DMPK,
DNAI4, DNAJB12, DRC3, DSC3, EFNB3, GLP1R, GNA14, GNG13, HLA-DQB2, HLA-J, HOXD9, IFT140, IHH, IKZF1, KRT17, KRT9, LIN7A, LRRC37BP1, LRRC75B, MAP2K2, MEFV, MIER2, MMRN2, MSI1, MTA1,
MYBPC3, N4BP2L1, NBR2, NF1, NFATC1, NR0B1, NUP88, ONECUT2, PCK1, PIGO, PKNOX2, PLCD1, PLCL2, PSG9, PTP4A3, QKI, RAC2, RBM12B-AS1, RCAN2, S100A11, SEMA6D, SGCD, SIX1, SLC16A5, SLC23A2,
SLC25A37, SLC66A1, SND1-IT1, SOD3, SRSF1, SS18, STXBP5L, SYCE1L, TBX5, TCL6, TNFRSF25, TPMT, TRIM36, TSC22D2, TSC22D4, ULK2, UPF3A, UTRN, VAC14, VPS13D, WHRN, XPNPEP1, ZFP36L2, ZFPL1

Decreased expression (99):
A4GALT, ACTL8, ALS2CL, ARC, ARR3, ASPSCR1, B3GNT3, BAIAP3, BCL11B, C14orf93, C1orf159, C1orf21, CCDC85C, CCNL2, CCP110, CEP85, CLIC2, CORO7, CPSF7, CRIP1, CRYBB2P1, CTNNBL1, CXADR, CYP4F11, DEAF1,
DMTN, DNAJA4, DYNC2H1, ELP3, EPHA2, FAM86C1P, FBXL2, FGL1, FSTL3, GNB1L, GPRIN2, GRPR, H2BC11, HIVEP3, HOXC4, HOXC5, HP1BP3, HYAL2, INCENP, ITGA3, KCNN4, KHDRBS2, KLHL28, LHPP, LINC00597,
LMO2, LRRC61, LYRM9, MACF1, MBTD1, MFAP2, MRM1, NEAT1, NELL2, NPFFR1, NPY5R, NT5DC3, ODF2, OPRPN, P2RY1, PAFAH1B2, PGPEP1, PLA2G4C, PLD2, PMCH, PMCHL1, POLL, PRDM14, PRICKLE3, PRODH,
RAB3IL1, RAPSN, RNF208, SCUBE2, SLC17A2, SLC35C1, SLC8B1, SMPD2, SREK1IP1, STRA6, SYNC, TBC1D2, TMPRSS4, TRMT9B, TRPC4AP, TSPAN1, TUBA3C, UBE2NL, UBQLN4, URM1, VPS39, ZNF324, ZNF350, ZSCAN31

Gene list: aminohippuric acid-6453
